# LJP008 PC3 24H-vorinostat-10

Organism: Homo sapiens
Source: Enrichr library LINCS L1000 Chem Pert
Set type: genes differentially expressed after treatment with a drug or compound
Resource: https://clue.io/

Up-regulated or higher (152):
AAMDC, ABCF3, ALDOA, ALDOC, AOPEP, ARFIP2, ARHGAP29, ASMTL, ATF3, ATP1B1, ATP6V0D1, ATP6V1C1, ATP6V1D, BAMBI, BCL3, BLVRA, C14orf132, C2CD2L, C2CD5, CAP1, CARMIL1, CASP7, CCDC85B, CCN1, CCND3,
CCT2, CD24, CD47, CD55, CDKN1A, CHSY1, CITED2, CRISPLD2, CRP, CSRP1, CYB5A, CYFIP2, DACH1, DDIT4, DNAJC6, DUSP10, DUSP5, EDNRB, EFNB2, ETNK1, FADS3, FOLR1, FOXO4, G6PD, GADD45A,
GATA3, GCC2, GLO1, GRN, GRWD1, GSDMB, H1-0, H1-2, H2AC6, H2BC5, H3C10, H4C8, HMGCS1, HMOX1, HPCAL1, HSPB8, ID2, IDI1, IER3, IFI27, IFI30, IFI6, IGF1R, ISG15, ITM2C,
JAG1, JARID2, JUNB, KIAA0040, KLHL24, L1CAM, LEPROTL1, LGALS4, LGMN, LIPG, LRRFIP1, MAGEB2, MAN1A1, MAN2B1, MAPKAPK2, MAPRE2, MCOLN1, MEF2C, MN1, MYO1B, NCAM1, NEAT1, NEDD9, NEU1, NFIL3,
NOSIP, NR4A1, NRCAM, OLFM4, PALLD, PEG10, PLA2G15, PLK2, POLG2, PROM1, PSAP, RAB11FIP1, RAB29, REG1A, REG1B, RHOB, SC5D, SEMA6A, SEPHS2, SERPINE1, SGK1, SKAP2, SKIC2, SLC19A2, SNX2,
SPINK2, SPTLC2, SPTSSA, SQSTM1, STAT1, STOM, STX3, SULT1C2, TARS1, TEX2, TIMP3, TIPARP, TKTL1, TM7SF2, TNC, TNFSF9, TPD52L1, TPP1, TPST2, TSPAN13, TUFT1, TXNRD1, UBE2S, VAT1, VNN1,
WDTC1, ZMAT3

Down-regulated or lower (154):
HMGA2, COL1A2, PDLIM1, AKAP8, LMNB1, CBR3, PLOD2, FOXM1, DUT, SLC5A6, PIP, ACSL5, LSM14A, EIF2AK2, DKK1, RUFY3, MAPK13, GSAP, PCLAF, ANO1, FOSL1, DNAJC9, ANK3, SPDEF, TNS3,
PDGFRA, COL5A2, JADE2, MLLT11, ZNF532, TF, GOLM1, PCBD1, SCGB2A1, ITGB5, TPBG, EFS, DPYD, SERPINF1, PARP2, GABRP, SRC, RCN1, CDK2AP1, UFC1, SMAGP, PLTP, SMARCC1, SPARC, NNT,
FEZ2, ANP32E, SORL1, DEK, RBMS1, IFNGR2, NME4, COL4A6, PON2, MPO, XBP1, PLPP2, IGLJ3, KEAP1, MYO5C, ADI1, COL6A1, FSTL1, TLCD3A, HSPB1, HOXB2, SULF1, SPRY2, LOXL1, COL6A2,
TMPO, TLK1, SUCLG2, HDDC2, PLBD1, EXPH5, DUSP4, ICAM3, TYMS, PSD3, FBN1, LTF, NT5E, EIF5, SERPINA1, HOXB6, PLK1, ALDH3A1, TOP2A, KIF20A, MYOF, SYNCRIP, ALDH5A1, BIRC5, ESR1,
MDK, KAT6B, TFDP1, CCNB2, PTPRN2, DCTD, SLC2A10, PRNP, RANGRF, ZBTB38, CCL19, DPYSL3, HDGFL3, SUV39H1, SLC5A3, MUC16, MBNL1, ACOX2, BAG3, MALL, ANXA1, VGLL4, SLC2A4RG, PLEKHJ1, UBE2C,
IFRD2, MRPL12, SPRR3, OGFOD3, SPARCL1, PAICS, NSD2, SPR, SCUBE2, TMF1, PSMC2, HOXB7, NMI, STEAP3, COL3A1, UBE2E3, MUC5B, PDE4A, SCEL, VCAN, IGL, USP22, HNRNPA3, SLC35F2, GALNT12,
HMGB2, SORBS3, ZFP36L2, MAP4K4
